# cytisine-6217

Organism: Homo sapiens
Source: Harmonizome dataset CMAP Signatures of Differentially Expressed Genes for Small Molecules
Set type: small molecule perturbation
Association: gene-small molecule associations by differential expression of gene following small molecule perturbation
Measurement: gene expression by microarray

Increased expression (97):
AKAP17A, AKR1C1, ALOX5, ARID1A, ARL4C, ASPHD1, ASPSCR1, ATN1, ATP2A2, BABAM2, BCL2L10, BMP5, CA11, CCP110, CDK5R1, CHST10, CHST8, CLSPN, CYP26A1, DHX34, DNAJB4, ECE1, ELOVL2, ENTPD7, FBXL7,
FN1, GJA4, GLUD2, H2AC14, HDLBP, HOXD1, ICAM1, IFIT1, IGHA1, INHBA, IRF6, JRK, KANSL1L, KIR2DL5A, LMAN1, LRIG1, LRRC41, MCM3AP, MFAP3L, MICAL1, MLLT10, NDUFAF5, NEBL, NEUROD4, NFIB,
NR2F1, OBI1, OGFR, OSMR, OVOL2, PCDHB3, PDCD6, PDGFA, PHC3, PIN1P1, PLAU, PLCB1, PLEKHG6, PLSCR3, POFUT1, PRKAR1B, PTGS1, QTGAL, RAB11B, RAB2A, RCAN3, RNFT2, SBF1, SCN1B, SFRP4,
SGSM2, SIRPA, SLC35A2, SLC7A1, SLC9A5, SRSF7, SSPN, ST7, SYNGR1, TAF1, TCP10L, TFAP4, TFPI2, TLN2, UBQLN4, UBTD1, UROD, VARS1, WIZ, ZMYND8, ZNF141, ZZEF1

Decreased expression (98):
ACTR3B, AKR1C3, ANKRD36, ARHGEF3, ARMC6, ATAD3A, ATP11B, C21orf91, CAPG, CCNL2, CENPT, CLCN5, COQ6, CORO2A, DDIT3, DDX54, DVL1, DYNC2H1, EPB41L5, ERCC5, FAAP24, FAM193B, FKBP10, FMO4, FOXK2,
FOXRED2, GABPA, GATB, GFOD1, GYS1, HOXC10, IL17RA, INF2, INO80D, JMJD4, KCNMB3, LRP5, MAMLD1, MANBA, MAPK12, MFSD11, MOCS3, MORC3, MRM1, MRNIP, MRPL44, NR1H2, ORAI3, PDZRN3, PIGZ,
PLD3, PLEKHO1, PPIP5K1, PPP4R3B, PRR7, PTPRU, QTRT1, RAB3IL1, RAC3, RAD54L2, RBL1, RBM42, RNF31, RPS17P5, SCAI, SETD1B, SHARPIN, SIRAL2, SMCO4, SPECC1L, STAG3L4, STX5, SUPT3H, TBL3, TCTN1,
TEAD3, TMEM184B, TRAIP, TRAPPC2, TRIM25, TRMT2A, TSPAN14, UAP1L1, UBXN6, URB2, VAV1, VPS11, VPS39, ZDHHC18, ZNF211, ZNF23, ZNF492, ZNF552, ZNF573, ZNF675, ZNF767P, ZNF816, ZXDC
